# Anastrozole_SNU-1

Organism: Homo sapiens
Source: Harmonizome dataset Tahoe Therapeutics Tahoe 100M Perturbation Atlas
Set type: drug perturbation
Association: gene-drug perturbation associations by differential expression of gene following drug perturbation
Measurement: gene expression by RNA-seq

Anastrozole perturbation in SNU-1 cell line (Tahoe Therapeutics)

Increased expression (100):
PDE4B, PDE4D, PKM, TOP2A, HDAC9, MKI67, PPP1R15A, RPL3, SPTAN1, CENPF, ANXA1, HSP90AA1, SPTBN1, SYNE2, GLI3, SRRM2, MYH9, SLC38A2, SPATS2L, TSC22D1, ANLN, NAV2, HNRNPA1, BRD2, RFC3,
PDGFC, TPX2, APLP2, TACC2, HNRNPA2B1, INTS6, FER1L6, SMC4, DIAPH3, ASPM, AMOTL2, LOC102724023, RRM2, ZNF608, HSP90AB1, MYO5C, RPS2, ROCK2, CALM1, H1-4, EGFR, TPM3, SEPTIN9, ENO2, FOXP1,
GALNT5, DST, SGMS2, MYL6, HSPA8, NFE2L1, TCF7L2, CCDC88A, JUN, MICAL2, KIF11, BMP10, CRPPA, AHCYL2, SOX9, TEAD1, IRS1, PRSS23, NUSAP1, CENPE, LMCD1, TPI1, SFPQ, MLIP, AKAP12,
EZR, TPM4, MACROD2, SON, PCBP2, HDGF, SLC9D1, KIF4A, SMC1A, MCL1, EEF1A1, ZZZ3, FN1, AEBP2, RSPRY1, DDAH1, FAM91A1, CDK5RAP2, GADD45B, RALGAPB, RPS12, PDE7B, LMO7, BNIP3, YWHAZ

Decreased expression (100):
GAPDH, HSPA5, ERO1A, SCD, GOLGA4, S100A6, IMMP2L, INPP4B, RTN4, FLNB, MINDY2, CACNB4, RBM39, ENOX1, TXNRD1, LDHA, ZNF292, GARS1, ANK2, ITGB1, HSP90B1, NF1, TPT1, ADAM10, NAMPT,
NBAS, RBPJ, NFIA, RBMS3, NBEA, MAP3K2, SMYD3, HSPA9, SERPINB1, TBL1XR1, TMEM41B, DLG1, RPL35A, COG5, EVI5, GNAS, ZBTB20, SREBF2, RPLP0, HDLBP, RPL11, ZCCHC7, PYGB, EFNA5, TMSB4X,
BIRC6, TCF12, ZMYM2, PGK1, KDM3A, USP3, ACTG1, SMNDC1, NCOR1, TMEM65, RPL34, PNISR, VPS13A, AHI1, MON2, RHBDD1, SBF2, WSB1, RPS19, MATR3, KHDRBS1, ROCK1, EML4, TMEM263, QKI,
MKLN1, CDC42BPA, TAF1D, GBE1, RPL13A, PTBP2, CD47, METTL15, LMAN1, PPP2R2A, CAMTA1, BRWD1, MSI2, IARS1, ADNP, LOC112694756, ADAM9, MTHFD1L, TTC3, GPHN, CNOT6L, TNFRSF10B, TMEM39A, FKBP10, S100A4
